Organism: Homo sapiens
Source: Enrichr library LINCS L1000 Chem Pert
Set type: genes differentially expressed after treatment with a drug or compound
Resource: https://clue.io/

Up-regulated or higher (39):
DNPH1, CBFA2T2, AGL, AOX1, DPY19L2P2, ABL1, INTS3, IGHA1, NMT1, CYB5B, GNB1L, GPRASP3, NAXD, EPHA3, FAM120A, PCNX4, CA12, CHIC2, KLHL27, RPL39L, DCAF6, CRK, ABCA6, BATF, HMBS,
BUB1, DDB2, PSMB10, TMEM267, CACYBP, PSG1, CDK2, GLO1, CRISP1, APLNR, NTRK2, DSG2, HCG4B, ARHGAP28

Down-regulated or lower (17):
- NRIP3 (nuclear receptor interacting protein 3)
- MTCL1 (microtubule crosslinking factor 1)
- NRIP2 (nuclear receptor interacting protein 2)
- NR3C1 (nuclear receptor subfamily 3 group C member 1)
- TARBP1 (tRNA guanosine 2 -O-methyltransferase TARBP1)
- CLCNKB (chloride voltage-gated channel Kb)
- NEUROD6 (neuronal differentiation 6)
- NRG1 (neuregulin 1)
- VCL (vinculin)
- ANK2 (ankyrin 2)
- EPHX2 (epoxide hydrolase 2)
- SLC5A6 (solute carrier family 5 member 6)
- NR4A3 (nuclear receptor subfamily 4 group A member 3)
- NOX1 (NADPH oxidase 1)
- IMPDH1 (inosine monophosphate dehydrogenase 1)
- CEBPZ (CCAAT enhancer binding protein zeta)
- ATP2C1 (ATPase secretory pathway Ca2+ transporting 1)

Gene set: CPC014 SKB 24H-s1080-10.0
